# LCN10

Organism: Homo sapiens
Source: CM4AI KOLF21J CRISPRi Gene Perturbation Atlas, Harmonizome

Up-regulated genes (306):
ABCF2, ABCG4, ACAN, ACKR1, ACOT1, ACRBP, ACSL5, ACSS1, ACTL10, ACTR5, ADGRE5, ADH1B, ADIRF, ADRB2, ALDH8A1, ALS2, AP1B1, APOA1, APOB, APOH, AQP3, ARF3, ARHGEF15, ARL8A, ARMH2,
ASCL2, ATG4A, BGN, BNIP5, BTBD19, C10orf67, C1QL4, C2CD4B, C5orf22, C7orf57, CAMP, CARS1, CCDC170, CCN5, CCR3, CD6, CD8A, CDK10, CHRFAM7A, CHRNA10, CIB3, CIB4, CISH, CKM, CLC,
CLCNKA, CLEC18A, COX8C, CPED1, CREB3L3, CRIP1, CRISPLD1, CRKL, CSF3R, CYGB, CYP11A1, CYP26B1, DCST2, DLK2, DMRT1, DNAJB13, DND1, DOK7, DUSP9, DYDC1, EGR3, EI24, EIF2AK1, ELSPBP1, EPAS1,
ERCC8, ERICH6B, ERVK3-1, F2, FAM209A, FAM25C, FAM86B2, FBXL8, FDXACB1, FIBIN, FLT3LG, FOXP3, FRG2C, FRMD6, FRMPD2, GALR3, GCNT3, GCOM1, GDF15, GGTA1, GJB1, GNAT3, GPR52, GPR88, GRIK4,
GRIN3A, GXYLT2, HEPACAM, HNF1B, HRG, HRH4, HTR1B, HTRA4, IFNE, IL31RA, IL32, ISG20L2, ITGAL, JAM3, JMJD8, KAT6B, KCND3, KCNIP2, KCNJ9, KCNK16, KCNMB1, KHDC3L, KLHDC8B, KNG1, KRT23,
KRT83, LAMB4, LARP7, LBP, LCT, LENEP, LORICRIN, LOXL4, LRRC56, LRRIQ3, LSM11, MAPK9, MAST1, MB, MC4R, MLH1, MLIP, MMAB, MMP12, MORC2, MORN5, MRAS, MRLN, MROH2A, MS4A12,
MSRB1, MSX1, MT1M, MTTP, MUC16, MYH13, MYH3, MYL10, NDNF, NECTIN1, NLRP10, NLRP5, NLRP9, NOTCH2NLB, NPFFR1, NSF, OAZ3, OC90, OLIG3, OR10A3, OR2F1, OR52N2, OR52P1, ORAI1, PABPC1L2B,
PAPOLB, PARVG, PCBD1, PCBP1, PCDH12, PCDHAC2, PCDHB11, PCDHB9, PCDHGB1, PDE1B, PDE6C, PDK4, PGF, PGLYRP1, PILRA, PIWIL1, PLAAT4, PLCD4, PLEK2, PMP2, PNMA8C, POLR1F, PPP1R3G, PPP2R3C, PROC,
PROP1, PRSS12, PRSS21, PRSS22, PRSS57, PRXL2A, PTGDR2, PTGIR, PTPRZ1, PWWP3B, RAD21L1, RASD1, RASD2, RGPD4, RGS22, RHCE, RHOJ, RHOV, RIBC1, RPH3A, RPLP0, RPSA, RSPH6A, RTN4, SACK1A,
SASH3, SBF1, SCN10A, SELENOO, SEMA4B, SH3GLB1, SHISA5, SHISAL2A, SIGLEC5, SLC17A8, SLC25A29, SLC35F5, SLC52A1, SLC5A2, SMIM35, SMLR1, SNAI2, SORBS3, SPATA31A1, SPATC1, SPHKAP, SPINK1, SPTSSB, STAC, STEAP4,
STX11, SUPT5H, SYCP2, SYPL2, TAFA3, TBC1D26, TBXA2R, TBXT, TCF15, TDRD6, TEKTIP1, TEX19, TEX46, TEX48, THRSP, THTPA, TICAM1, TIGD3, TIMD4, TLNRD1, TM4SF4, TMEM81, TMEM86A, TMF1, TMOD4,
TMPRSS11F, TMPRSS4, TMUB1, TNIP2, TP53AIP1, TPRA1, TPSB2, TRAF4, TRPM5, TSHZ1, TWIST1, U2AF1L4, UPB1, UTS2B, VCX3A, VPS37B, VSTM2A, VSX2, WFDC10B, WNK4, WNT16, ZC3H11D, ZMYND12, ZNF318, ZNF445,
ZNF467, ZNF471, ZNF625, ZNF837, ZPLD1, ZYX
